Set: Flavopiridol
Species: Homo sapiens
Database: Harmonizome dataset DeepCoverMOA Drug Mechanisms of Action
Link: https://pubchem.ncbi.nlm.nih.gov/compound/5287969
Set type: drug perturbation
Association: gene-small molecule associations by differential expression of gene following small molecule perturbation
Measurement: protein expression by mass spectrometry

High expression (98):
- TP53 (tumor protein p53)
- F5 (coagulation factor V)
- GLUL (glutamate-ammonia ligase)
- TAGLN (transgelin)
- METRN (meteorin, glial cell differentiation regulator)
- TDRD6 (tudor domain containing 6)
- UBE2S (ubiquitin conjugating enzyme E2 S)
- PCBD1 (pterin-4 alpha-carbinolamine dehydratase 1)
- TPT1 (tumor protein, translationally-controlled 1)
- HBA1 (hemoglobin subunit alpha 1)
- CPN1 (carboxypeptidase N subunit 1)
- PRG4 (proteoglycan 4)
- S100A5 (S100 calcium binding protein A5)
- CDK4 (cyclin dependent kinase 4)
- TMUB1 (transmembrane and ubiquitin like domain containing 1)
- OTUD5 (OTU deubiquitinase 5)
- QTRT1 (queuine tRNA-ribosyltransferase catalytic subunit 1)
- CTNNB1 (catenin beta 1)
- SH3TC2 (SH3 domain and tetratricopeptide repeats 2)
- VTN (vitronectin)
- FHIT (fragile histidine triad diadenosine triphosphatase)
- MGMT (O-6-methylguanine-DNA methyltransferase)
- KDELR1 (KDEL endoplasmic reticulum protein retention receptor 1)
- F2 (coagulation factor II, thrombin)
- FN1 (fibronectin 1)
- FTH1 (ferritin heavy chain 1)
- C18orf32 (chromosome 18 open reading frame 32)
- ACTL8 (actin like 8)
- AXL (AXL receptor tyrosine kinase)
- IGFBP5 (insulin like growth factor binding protein 5)
- TMC4 (transmembrane channel like 4)
- COL14A1 (collagen type XIV alpha 1 chain)
- CKM (creatine kinase, M-type)
- DCAF17 (DDB1 and CUL4 associated factor 17)
- RNASE4 (ribonuclease A family member 4)
- TK1 (thymidine kinase 1)
- AOC1 (amine oxidase copper containing 1)
- FAT2 (FAT atypical cadherin 2)
- TSPAN4 (tetraspanin 4)
- SLC6A8 (solute carrier family 6 member 8)
- SLC44A2 (solute carrier family 44 member 2 (CTL2 blood group))
- PRR11 (proline rich 11)
- PSMC1 (proteasome 26S subunit, ATPase 1)
- ITGB1 (integrin subunit beta 1)
- ATP6AP2 (ATPase H+ transporting accessory protein 2)
- ELK1 (ETS transcription factor ELK1)
- EEF1G (eukaryotic translation elongation factor 1 gamma)
- BOLA3 (bolA family member 3)
- DNAH9 (dynein axonemal heavy chain 9)
- CD81 (CD81 molecule)
- CAPZB (capping actin protein of muscle Z-line subunit beta)
- IGFBP3 (insulin like growth factor binding protein 3)
- VKORC1 (vitamin K epoxide reductase complex subunit 1)
- GSTO2 (glutathione S-transferase omega 2)
- PRAF2 (PRA1 domain family member 2)
- TTN (titin)
- H2AC18 (H2A clustered histone 18)
- ANKRD18B (ankyrin repeat domain 18B)
- MAP1LC3B2 (microtubule associated protein 1 light chain 3 beta 2)
- QSOX1 (quiescin sulfhydryl oxidase 1)
- CFAP36 (cilia and flagella associated protein 36)
- TLCD4 (TLC domain containing 4)
- PLEK (pleckstrin)
- LRPAP1 (LDL receptor related protein associated protein 1)
- DHFR (dihydrofolate reductase)
- ARPC1A (actin related protein 2/3 complex subunit 1A)
- SGCE (sarcoglycan epsilon)
- CRIP2 (cysteine rich protein 2)
- TPM2 (tropomyosin 2)
- ACTBL2 (actin beta like 2)
- XRCC5 (X-ray repair cross complementing 5)
- BCL7C (BAF chromatin remodeling complex subunit BCL7C)
- CDC37 (cell division cycle 37, HSP90 cochaperone)
- DPP7 (dipeptidyl peptidase 7)
- MYDGF (myeloid derived growth factor)
- PLEKHB1 (pleckstrin homology domain containing B1)
- TRANK1 (tetratricopeptide repeat and ankyrin repeat containing 1)
- PPIE (peptidylprolyl isomerase E)
- TIMP3 (TIMP metallopeptidase inhibitor 3)
- IL13RA1 (interleukin 13 receptor subunit alpha 1)
- LIG1 (DNA ligase 1)
- MTA1 (metastasis associated 1)
- RHOD (ras homolog family member D)
- POLR3G (RNA polymerase III subunit G)
- PLCD3 (phospholipase C delta 3)
- GDA (guanine deaminase)
- FKBP10 (FKBP prolyl isomerase 10)
- CES2 (carboxylesterase 2)
- RPLP2 (ribosomal protein lateral stalk subunit P2)
- SUMO3 (small ubiquitin like modifier 3)
- ADIPOR1 (adiponectin receptor 1)
- GABARAPL2 (GABA type A receptor associated protein like 2)
- CPNE7 (copine 7)
- B4GALT2 (beta-1,4-galactosyltransferase 2)
- PTPRF (protein tyrosine phosphatase receptor type F)
- CRABP2 (cellular retinoic acid binding protein 2)
- ATP6AP1 (ATPase H+ transporting accessory protein 1)
- MBOAT7 (membrane bound acylglycerophosphatidylinositol O-acyltransferase MBOAT7)

Low expression (100):
CDC25A, DUSP6, CDCA4, ZFAND5, TRIB1, CCDC112, TGIF1, ZNF627, GPANK1, FBXO5, ZNF518A, FOXD2, PPP1R15B, AREG, SLX9, MCL1, RPS19BP1, NRIP1, GMNN, PDP2, NSA2, CCDC59, UTP14A, POLDIP3, CHTOP,
TNFSF9, DDX56, FYTTD1, OSER1, ZCCHC9, ZFP36L2, UTP11, SURF6, FEM1C, DUSP7, CDC25B, MCM10, PDE4B, GPBP1, FNIP1, BMPR1A, CCDC137, PSRC1, ZNF385B, KLF10, NOP53, TBX3, TRIB3, HMGCR, NAGS,
KIAA1586, JAG1, IER5L, ARHGAP11A, PRSS8, TFAP2E, CDC6, RTL6, PER1, KLHL21, QKI, HNRNPA1, GGNBP2, AEN, IP6K2, SGO2, ZNF584, FBXO33, LRIG2, RRP36, CCNF, CCDC77, RPL7L1, JARID2, AMOTL2,
ZNF526, DUSP11, WSB1, DNAJB9, CDC20, DIPK1B, GATA2, ZNF267, SEMA4B, ZNF664, FBXO46, SPOP, CDC42EP2, ZNF770, DGCR2, ZNF766, KIFC1, TRIM68, CCNA2, ZNF580, PRELID3B, VWA1, RIPK4, KLF13, NOP16
